Organism: Homo sapiens
Source: Harmonizome dataset Tahoe Therapeutics Tahoe 100M Perturbation Atlas
Set type: drug perturbation
Association: gene-drug perturbation associations by differential expression of gene following drug perturbation
Measurement: gene expression by RNA-seq

Increased expression (100):
- RPL4 (ribosomal protein L4)
- RPS2 (ribosomal protein S2)
- EGR1 (early growth response 1)
- RPS12 (ribosomal protein S12)
- RPL26 (ribosomal protein L26)
- RPL37A (ribosomal protein L37a)
- RPS3 (ribosomal protein S3)
- HSP90AB1 (heat shock protein 90 alpha family class B member 1)
- RPL35A (ribosomal protein L35a)
- HMGA2 (high mobility group AT-hook 2)
- SRRM2 (serine/arginine repetitive matrix 2)
- EZR (ezrin)
- LOC102724023 (glutamine amidotransferase class 1 domain containing 3B)
- RPS18 (ribosomal protein S18)
- NR4A1 (nuclear receptor subfamily 4 group A member 1)
- RACK1 (receptor for activated C kinase 1)
- RABGEF1 (RAB guanine nucleotide exchange factor 1)
- RPS17 (ribosomal protein S17)
- FLOT1 (flotillin 1)
- FHIT (fragile histidine triad diadenosine triphosphatase)
- MT2A (metallothionein 2A)
- SRSF11 (serine and arginine rich splicing factor 11)
- SEMA3B (semaphorin 3B)
- RPS15A (ribosomal protein S15a)
- LAMC2 (laminin subunit gamma 2)
- RPL37 (ribosomal protein L37)
- SET (SET nuclear proto-oncogene)
- HNRNPA1 (heterogeneous nuclear ribonucleoprotein A1)
- RPS27 (ribosomal protein S27)
- DUSP4 (dual specificity phosphatase 4)
- SPTBN1 (spectrin beta, non-erythrocytic 1)
- LAMA4 (laminin subunit alpha 4)
- VIM (vimentin)
- ANP32B (acidic nuclear phosphoprotein 32 family member B)
- AKAP12 (A-kinase anchoring protein 12)
- RPL5 (ribosomal protein L5)
- LPP (LIM domain containing preferred translocation partner in lipoma)
- RPS14 (ribosomal protein S14)
- KDM6B (lysine demethylase 6B)
- RPS8 (ribosomal protein S8)
- PRRC2C (proline rich coiled-coil 2C)
- DST (dystonin)
- SEPTIN9 (septin 9)
- LARS1 (leucyl-tRNA synthetase 1)
- CBX3 (chromobox 3)
- BAZ1B (bromodomain adjacent to zinc finger domain 1B)
- SF3A1 (splicing factor 3a subunit 1)
- RPS27A (ribosomal protein S27a)
- TMF1 (TATA element modulatory factor 1)
- EIF1 (eukaryotic translation initiation factor 1)
- HLA-B (major histocompatibility complex, class I, B)
- RPL18 (ribosomal protein L18)
- CALR (calreticulin)
- DNAJC2 (DnaJ heat shock protein family (Hsp40) member C2)
- NONO (non-POU domain containing octamer binding)
- PRRC2A (proline rich coiled-coil 2A)
- FLNB (filamin B)
- SREK1 (splicing regulatory glutamic acid and lysine rich protein 1)
- UQCRB (ubiquinol-cytochrome c reductase binding protein)
- EEF2 (eukaryotic translation elongation factor 2)
- GOLGA3 (golgin A3)
- ITGB4 (integrin subunit beta 4)
- EXOC4 (exocyst complex component 4)
- BCKDHB (branched chain keto acid dehydrogenase E1 subunit beta)
- HLA-A (major histocompatibility complex, class I, A)
- SOX4 (SRY-box transcription factor 4)
- RPL35 (ribosomal protein L35)
- S100A6 (S100 calcium binding protein A6)
- LUC7L3 (LUC7 like 3 pre-mRNA splicing factor)
- BOD1L1 (biorientation of chromosomes in cell division 1 like 1)
- TRIP12 (thyroid hormone receptor interactor 12)
- SLCO1B3-SLCO1B7 (SLCO1B3-SLCO1B7 readthrough)
- NTSR1 (neurotensin receptor 1)
- RPL17-C18orf32 (RPL17-C18orf32 readthrough)
- FUS (FUS DNA/RNA binding protein)
- COXFA4 (cytochrome c oxidase associated subunit FA4)
- SLCO4A1 (solute carrier organic anion transporter family member 4A1)
- PRRC2B (proline rich coiled-coil 2B)
- CLIP2 (CAP-Gly domain containing linker protein 2)
- RNF213 (ring finger protein 213)
- BMP4 (bone morphogenetic protein 4)
- TNIP1 (TNFAIP3 interacting protein 1)
- MYO6 (myosin VI)
- RPL36 (ribosomal protein L36)
- ALCAM (activated leukocyte cell adhesion molecule)
- RPS29 (ribosomal protein S29)
- SMC3 (structural maintenance of chromosomes 3)
- TNIK (TRAF2 and NCK interacting kinase)
- NOM1 (nucleolar protein with MIF4G domain 1)
- DKC1 (dyskerin pseudouridine synthase 1)
- BCL9L (BCL9 like)
- ARHGEF1 (Rho guanine nucleotide exchange factor 1)
- LRP8 (LDL receptor related protein 8)
- TRIP11 (thyroid hormone receptor interactor 11)
- KIDINS220 (kinase D interacting substrate 220)
- ITSN2 (intersectin 2)
- RCC1 (regulator of chromosome condensation 1)
- RAPGEF2 (Rap guanine nucleotide exchange factor 2)
- GLCCI1 (glucocorticoid induced 1)
- EIF4H (eukaryotic translation initiation factor 4H)

Decreased expression (100):
HSPA5 GAPDH CD55 IER3 TPT1 PABPC1 CD36 LDHA PTMA OXR1 UBC IARS1 HSP90B1 SERPINB1 PHLDA1 TMSB10 GDF15 ANXA2 ANXA1 HILPDA P4HA1 PARD3 GARS1 RPS24 AHNAK
RPLP0 RPS23 RLF PDIA3 SLMAP CANX NDRG1 USP3 S100A10 ERO1A GOLGA4 PPP2R2A PUM1 SERINC5 GLG1 EPS8 MARK3 TXNIP TAOK1 MBNL1 PRKDC AK1 RREB1 CLTC PDE4B
GNAT3 RPL8 DHX9 EGFR COG5 PTGES3 PPP2R5E YWHAZ HSPD1 EIF4G2 HMGA1 MYO5B NEK7 TAX1BP1 MT1X TNPO1 YY1 NF1 ECT2 ACTN4 CCT6A RAB1A LRBA PRRC1 DSG2
RALGPS2 DEK MIS18BP1 STT3B TFRC CALU ESYT2 CSDE1 SETD5 NPEPPS MAP4K5 TBL1XR1 KCMF1 DHX15 ASNS PDIA6 UBA6 NBAS RPL19 BBX ZNF292 YME1L1 DLG1 ZMYM2 RPS11

Gene set: Dorzolamide (hydrochloride)_SW48
Dorzolamide (hydrochloride) perturbation in SW48 cell line (Tahoe Therapeutics)
